# CPC018 A549 24H-nsc 632839 hydrochloride-10.0

Organism: Homo sapiens
Source: Enrichr library LINCS L1000 Chem Pert
Set type: genes differentially expressed after treatment with a drug or compound
Resource: https://clue.io/

Up-regulated or higher (122):
- HSPG2 (heparan sulfate proteoglycan 2)
- ARHGEF3 (Rho guanine nucleotide exchange factor 3)
- SLC3A2 (solute carrier family 3 member 2)
- IGFALS (insulin like growth factor binding protein acid labile subunit)
- GRIK1 (glutamate ionotropic receptor kainate type subunit 1)
- ACOT9 (acyl-CoA thioesterase 9)
- ARHGAP22 (Rho GTPase activating protein 22)
- DICER1 (dicer 1, ribonuclease III)
- ARHGAP19 (Rho GTPase activating protein 19)
- NTRK2 (neurotrophic receptor tyrosine kinase 2)
- CTTN (cortactin)
- IGF2R (insulin like growth factor 2 receptor)
- TNFRSF11B (TNF receptor superfamily member 11b)
- OR10J1 (olfactory receptor family 10 subfamily J member 1)
- NOX4 (NADPH oxidase 4)
- IFNGR1 (interferon gamma receptor 1)
- ITGB3 (integrin subunit beta 3)
- CLCN7 (Cl-/H+ antiporter 7)
- SOD2 (superoxide dismutase 2)
- RPL18 (ribosomal protein L18)
- DSTNP2 (DSTN pseudogene 2)
- SLC29A1 (solute carrier family 29 member 1 (Augustine blood group))
- NR3C1 (nuclear receptor subfamily 3 group C member 1)
- ATXN2L (ataxin 2 like)
- HLTF (helicase like transcription factor)
- ATP6V0E1 (ATPase H+ transporting V0 subunit e1)
- HSD17B11 (hydroxysteroid 17-beta dehydrogenase 11)
- DKK3 (dickkopf Wnt signaling pathway inhibitor 3)
- CYP2R1 (cytochrome P450 family 2 subfamily R member 1)
- PPP6R1 (protein phosphatase 6 regulatory subunit 1)
- KAZN (kazrin, periplakin interacting protein)
- OSM (oncostatin M)
- KHSRP (KH-type splicing regulatory protein)
- CCND1 (cyclin D1)
- CBX3 (chromobox 3)
- LMO4 (LIM domain only 4)
- IFNW1 (interferon omega 1)
- SERPINB13 (serpin family B member 13)
- REEP4 (receptor accessory protein 4)
- COL4A3 (collagen type IV alpha 3 chain)
- MSX1 (msh homeobox 1)
- ZNF33B (zinc finger protein 33B)
- PHGDH (phosphoglycerate dehydrogenase)
- SPAG1 (sperm associated antigen 1)
- COX7C (cytochrome c oxidase subunit 7C)
- IL22RA1 (interleukin 22 receptor subunit alpha 1)
- NQO2 (N-ribosyldihydronicotinamide:quinone dehydrogenase 2)
- TBC1D9B (TBC1 domain family member 9B)
- RNASEH2A (ribonuclease H2 subunit A)
- ENTREP3 (endosomal transmembrane epsin interactor 3)
- BAP1 (BRCA1 associated deubiquitinase 1)
- CAPN10 (calpain 10)
- DDX28 (DEAD-box helicase 28)
- PTMA (prothymosin alpha)
- BTF3P11 (basic transcription factor 3 pseudogene 11)
- RFX1 (regulatory factor X1)
- ATP5F1D (ATP synthase F1 subunit delta)
- SLC30A10 (solute carrier family 30 member 10)
- HUS1 (HUS1 checkpoint clamp component)
- PKLR (pyruvate kinase L/R)
- BCL6 (BCL6 transcription repressor)
- HSP90B1 (heat shock protein 90 beta family member 1)
- SLC22A1 (solute carrier family 22 member 1)
- NREP (neuronal regeneration related protein)
- NPEPL1 (aminopeptidase like 1)
- RFPL2 (ret finger protein like 2)
- CYP2W1 (cytochrome P450 family 2 subfamily W member 1)
- PLXNA1 (plexin A1)
- DTX2 (deltex E3 ubiquitin ligase 2)
- SLC27A3 (solute carrier family 27 member 3)
- CACNA1D (calcium voltage-gated channel subunit alpha1 D)
- TCF3 (transcription factor 3)
- CYP51A1 (cytochrome P450 family 51 subfamily A member 1)
- ACLY (ATP citrate lyase)
- BSPRY (B-box and SPRY domain containing)
- TOR1AIP1 (torsin 1A interacting protein 1)
- LEPR (leptin receptor)
- TAX1BP1 (Tax1 binding protein 1)
- CNDP2 (carnosine dipeptidase 2)
- IGKC (immunoglobulin kappa constant)
- FAM234B (family with sequence similarity 234 member B)
- BRD3OS (BRD3 opposite strand)
- ADCY2 (adenylate cyclase 2)
- HLF (HLF transcription factor, PAR bZIP family member)
- ITPR2 (inositol 1,4,5-trisphosphate receptor type 2)
- HNF4G (hepatocyte nuclear factor 4 gamma)
- TAPBPL (TAP binding protein like)
- TBC1D1 (TBC1 domain family member 1)
- CORO1A (coronin 1A)
- TCP10L3 (t-complex 10 like 3 (pseudogene))
- HSPA1L (heat shock protein family A (Hsp70) member 1 like)
- TIMM44 (translocase of inner mitochondrial membrane 44)
- RAP2A (RAP2A, member of RAS oncogene family)
- AMOT (angiomotin)
- SLC38A6 (solute carrier family 38 member 6)
- TMEM161A (transmembrane protein 161A)
- SHTN1 (shootin 1)
- RPA1 (replication protein A1)
- DMWD (DM1 locus, WD repeat containing)
- ITGB5 (integrin subunit beta 5)
- MVB12B (multivesicular body subunit 12B)
- PLSCR2 (phospholipid scramblase 2)
- PLXDC1 (plexin domain containing 1)
- IGFBP1 (insulin like growth factor binding protein 1)
- RNF167 (ring finger protein 167)
- KCNJ3 (potassium inwardly rectifying channel subfamily J member 3)
- CCL25 (C-C motif chemokine ligand 25)
- MLEC (malectin)
- QTGAL (queuosine-tRNA galactosyltransferase)
- ZSCAN32 (zinc finger and SCAN domain containing 32)
- KIF22 (kinesin family member 22)
- VIPAS39 (VPS33B interacting protein, apical-basolateral polarity regulator, spe-39 homolog)
- MIS18A (MIS18 kinetochore protein A)
- MARCKS (myristoylated alanine rich protein kinase C substrate)
- PRKX (protein kinase cAMP-dependent X-linked catalytic subunit)
- OGFRL1 (opioid growth factor receptor like 1)
- BDH2 (3-hydroxybutyrate dehydrogenase 2)
- HUNK (hormonally up-regulated Neu-associated kinase)
- MARS1 (methionyl-tRNA synthetase 1)
- HEY1 (hes related family bHLH transcription factor with YRPW motif 1)
- LIMCH1 (LIM and calponin homology domains 1)
- ITPR1 (inositol 1,4,5-trisphosphate receptor type 1)

Down-regulated or lower (113):
GNAT1, CALM1, STAT5B, CD47, APAF1, TGFBR2, DEGS1, ARAP2, NGRN, ARTN, CCL18, BABAM2, HNRNPH2, FGFR1, OXCT1, AIMP2, USP14, HLA-DRA, JMJD6, NALF2, TNFRSF4, ELF1, ADAM5, B4GALT3, ELAVL4,
ELK4, MISP, CLN3, ADSS2, BTN3A1, EVA1B, CASKIN2, CACNA1I, FBN1, CHERP, CCR10, CCDC33, PRKACA, SLC35F6, ABCC3, ACOT13, LAGE3, GMIP, ZSCAN12, CCNC, IPO9, SCRN1, PIK3R3, ATP6V1D, FUBP1,
POLB, SPP1, SMC3, C14orf93, DDR1, GTF2H4, ASB1, CHIC2, ADAMTS2, CMAHP, CCL5, C19orf53, TSPAN4, DNAJC4, BAHD1, DAXX, GP2, CHL1, EIF1AX, APRT, COPB2, TOR1A, DHRS7B, GMPR2, GALE,
SHB, DSP, ARMH3, DLGAP1, ADH7, MYL9, DCAF6, APBB2, AASDHPPT, RPAP1, CCDC40, ALDH6A1, GALNT1, TSPAN6, PGM1, CPNE6, ATP2C1, ADGRB1, EFNA4, B3GALT1, SHC1, CA9, RALB, CHML, EHD1,
DCK, AGK, EYA2, GFI1B, PROS1, ARHGEF40, ATP2A3, CHN2, DUSP3, COPE, CHD3, MACF1, CRB1
